Gene list: benzethonium chloride-7207
Species: Homo sapiens
Database: Harmonizome dataset CMAP Signatures of Differentially Expressed Genes for Small Molecules
Set type: small molecule perturbation
Association: gene-small molecule associations by differential expression of gene following small molecule perturbation
Measurement: gene expression by microarray

Increased expression (99):
A4GALT, ABCB6, APOD, ARHGEF2, ARID4B, ATF3, BAG4, CA5BP1, CCL16, CCNG2, CD40, CEACAM5, CEACAM6, CHAC1, COL14A1, COL1A1, CPD, CST1, CYP27A1, CYP4F8, DDIT3, DDIT4, DUSP4, EGFR, EGR1,
ETV5, EXT1, FAM163A, GABBR2, GH1, GLYAT, GSTA4, H3C6, HAPLN1, HFE, HLCS, HNMT, HP, ID4, INHBE, INPP5B, INSIG1, INSR, IRS2, ISG20, JADE2, KIF1C, KIF21B, KLHL24, MAFF,
MEFV, MGC12488, MICOS10P1, MIR9-1HG, MITF, MRPL41, MT1F, MT1H, MT1HL1, MT1X, MT2A, NEAT1, NR1H4, NUPR1, OCA2, PHLDA1, PPP1R15A, PRB4, RCAN3, RFX2, RGS12, RGS14, RUNX1, SERPINA1, SERPINI2,
SGCD, SLC48A1, SLC7A11, SPINK1, STYK1, TAF1, TCIM, TDRKH, THBS4, TMEM209, TMEM212, TMT1A, TNFRSF11B, TNFRSF9, TOP3B, TRBC1, TRIM2, TSC22D3, TUBA3C, UBOX5, VEGFA, WASL, ZNF37BP, ZSCAN12

Decreased expression (100):
- TRAPPC14 (trafficking protein particle complex subunit 14)
- LCP1 (lymphocyte cytosolic protein 1)
- GHR (growth hormone receptor)
- NOTCH1 (notch receptor 1)
- KYAT1 (kynurenine aminotransferase 1)
- COX16 (cytochrome c oxidase assembly factor COX16)
- FLVCR2 (FLVCR choline and putative heme transporter 2)
- ZNF268 (zinc finger protein 268)
- NBEAL2 (neurobeachin like 2)
- SAMHD1 (SAM and HD domain containing deoxynucleoside triphosphate triphosphohydrolase 1)
- MYL5 (myosin light chain 5)
- TRPM4 (transient receptor potential cation channel subfamily M member 4)
- TMEM183A (transmembrane protein 183A)
- TRAIP (TRAF interacting protein)
- CPTP (ceramide-1-phosphate transfer protein)
- TRAF5 (TNF receptor associated factor 5)
- P3H4 (prolyl 3-hydroxylase family member 4 (inactive))
- PTK6 (protein tyrosine kinase 6)
- MAN2C1 (mannosidase alpha class 2C member 1)
- SNIP1 (Smad nuclear interacting protein 1)
- ZNF668 (zinc finger protein 668)
- CERK (ceramide kinase)
- TBC1D31 (TBC1 domain family member 31)
- DEGS1 (delta 4-desaturase, sphingolipid 1)
- ZNF468 (zinc finger protein 468)
- ZNF787 (zinc finger protein 787)
- MOSPD3 (motile sperm domain containing 3)
- ARHGEF5 (Rho guanine nucleotide exchange factor 5)
- RRS1 (regulator of ribosome synthesis 1)
- GSTM2 (glutathione S-transferase mu 2)
- IP6K1 (inositol hexakisphosphate kinase 1)
- BICRA (BRD4 interacting chromatin remodeling complex associated protein)
- ARID3A (AT-rich interaction domain 3A)
- LRFN3 (leucine rich repeat and fibronectin type III domain containing 3)
- ARHGAP11A (Rho GTPase activating protein 11A)
- TTC4 (tetratricopeptide repeat domain 4)
- USP20 (ubiquitin specific peptidase 20)
- MRM1 (mitochondrial rRNA methyltransferase 1)
- PYCR3 (pyrroline-5-carboxylate reductase 3)
- PRRG1 (proline rich and Gla domain 1)
- MTRF1 (mitochondrial translation release factor 1)
- IPPK (inositol-pentakisphosphate 2-kinase)
- HSPA2 (heat shock protein family A (Hsp70) member 2)
- ARB2A (ARB2 cotranscriptional regulator A)
- TPST1 (tyrosylprotein sulfotransferase 1)
- HAUS6 (HAUS augmin like complex subunit 6)
- RIBC2 (RIB43A domain with coiled-coils 2)
- VPS39 (VPS39 subunit of HOPS complex)
- CEP97 (centrosomal protein 97)
- AMD1 (adenosylmethionine decarboxylase 1)
- POLH (DNA polymerase eta)
- XRCC3 (X-ray repair cross complementing 3)
- PPP1R3C (protein phosphatase 1 regulatory subunit 3C)
- TPST2 (tyrosylprotein sulfotransferase 2)
- FBRS (fibrosin)
- ABLIM3 (actin binding LIM protein family member 3)
- TOMM22 (translocase of outer mitochondrial membrane 22)
- TRMU (tRNA mitochondrial 2-thiouridylase)
- GNL3LP1 (G protein nucleolar 3 like pseudogene 1)
- LRFN4 (leucine rich repeat and fibronectin type III domain containing 4)
- ANKS1A (ankyrin repeat and sterile alpha motif domain containing 1A)
- POLE (DNA polymerase epsilon, catalytic subunit)
- ZBTB6 (zinc finger and BTB domain containing 6)
- TMEM62 (transmembrane protein 62)
- TIMM50 (translocase of inner mitochondrial membrane 50)
- CDC42EP2 (CDC42 effector protein 2)
- CSK (C-terminal Src kinase)
- TRIM25 (tripartite motif containing 25)
- CDR2L (cerebellar degeneration related protein 2 like)
- HCFC2 (host cell factor C2)
- SUGP1 (SURP and G-patch domain containing 1)
- ST3GAL1 (ST3 beta-galactoside alpha-2,3-sialyltransferase 1)
- LRRC61 (leucine rich repeat containing 61)
- EVPL (envoplakin)
- TMEM168 (transmembrane protein 168)
- QTRT2 (queuine tRNA-ribosyltransferase accessory subunit 2)
- PISD (phosphatidylserine decarboxylase)
- B4GALT2 (beta-1,4-galactosyltransferase 2)
- MAST3 (microtubule associated serine/threonine kinase 3)
- BRPF1 (bromodomain and PHD finger containing 1)
- TUBGCP5 (tubulin gamma complex component 5)
- PAQR3 (progestin and adipoQ receptor family member 3)
- PPP1R13L (protein phosphatase 1 regulatory subunit 13 like)
- ZBTB39 (zinc finger and BTB domain containing 39)
- SLC2A8 (solute carrier family 2 member 8)
- CEMIP2 (cell migration inducing hyaluronidase 2)
- GLI3 (GLI family zinc finger 3)
- STARD13 (StAR related lipid transfer domain containing 13)
- MISP (mitotic spindle positioning)
- CHMP6 (charged multivesicular body protein 6)
- THNSL1 (threonine synthase like 1)
- ECHDC3 (enoyl-CoA hydratase domain containing 3)
- ZKSCAN3 (zinc finger with KRAB and SCAN domains 3)
- PLEKHO1 (pleckstrin homology domain containing O1)
- SYT17 (synaptotagmin 17)
- BAK1 (BCL2 antagonist/killer 1)
- GYS1 (glycogen synthase 1)
- WDR62 (WD repeat domain 62)
- PP14571
- ZNF557 (zinc finger protein 557)
